Rolipram
Homo sapiens, Enrichr library LINCS L1000 Chem Pert Consensus Sigs

Set type: genes differentially expressed after treatment with a drug or compound
Resource: https://maayanlab.cloud/sigcom-lincs/#/Download

Up-regulated or higher (249):
ABCA8, ACKR3, ADGRG2, AEBP1, ALOX5AP, ANOS1, ANP32E, ANXA6, AQP3, ARHGDIB, ARL6IP1, ASF1B, ASPM, ATAD2, AURKA, AURKB, BIRC5, BLM, BUB1, C7, CADM1, CCNA2, CCNB1, CCNB2, CCNE2,
CCNF, CD200, CD248, CDC20, CDC25B, CDC7, CDCA3, CDK1, CDO1, CENPE, CENPF, CENPU, CFH, CFI, CGA, CHEK2, COG7, COL3A1, COL5A2, CPE, CRABP1, CSRP1, CTPS1, CXCL14, DCN,
DDX47, DDX60, DHFR, DLGAP5, DLK1, DNAJA3, DTL, EED, EFEMP1, ESPL1, FABP5, FANCL, FBXO11, FCGBP, FEN1, FOXM1, FRZB, GAS1, GBP1, GGH, GINS1, GINS2, GMNN, GRB7, GTSE1,
HAL, HBB, HBD, HELLS, HEY1, HILPDA, HMGB2, HMGN3, HMMR, HNRNPA2B1, HNRNPM, HPGD, ID4, IFI44, IFI44L, IFI6, IFIT1, IFITM1, IFITM2, IGFBP4, IGFBP5, INA, INAVA, INHBB, INSM1,
ITGAE, KDM5D, KIF11, KIF15, KIF18B, KIF20A, KIF4A, KMO, KPNA2, KRT13, KRT23, KYNU, LAMP5, LAPTM5, LDHA, LGALS3BP, LIG1, LMNB1, LPAR6, LSP1, LUM, LY6E, LYPD3, MAD2L1, MAOB,
MCM10, MCM2, MCM3, MCM4, MCM5, MCM6, MDK, MDN1, MELK, METTL1, MFAP2, MFAP4, MIS18A, MMD, MRTFB, MSH6, MTHFD1, MX1, MYH10, NCAPD3, NCAPG, NCAPH, NCOA2, NDC80, NEDD9,
NEFH, NELL2, NOL11, NR4A2, NSG1, NUP107, NUSAP1, NXT1, OBSL1, OLFM1, OLFML3, ORC1, PAK1IP1, PBX1, PCLAF, PCNA, PDE4B, PDLIM3, PI3, PIK3C2B, PIMREG, PLAC8, PLCXD1, PLIN2, PLK1,
PLP1, PLTP, PMM2, POLE2, PRC1, PRIM1, PRPF4, PSIP1, PSRC1, PTTG1, RACGAP1, RAD54B, RARRES2, RBP1, RCBTB2, RHOBTB3, RNASEH2A, ROBO1, RRM1, RRM2, RRP12, RRS1, RSAD2, RTN2, RUVBL1,
S100A7, S100A8, S100A9, SALL2, SAMSN1, SELENBP1, SELENOW, SERPINB3, SFPQ, SIK1, SKP1, SNCAIP, SNRPB, SRC, SRM, SRSF7, SSPN, SYNPO, TCF21, TERF1, TGFB3, TGFBR3, TMEM131L, TMEM176A, TMEM45A,
TMPO, TMSB15A, TOMM70, TOP2A, TPX2, TRA2B, TRIP13, TRMT5, TROAP, TTK, TUBB2B, TUBB3, TUBB4B, TYMS, UBE2C, UGP2, USP7, VPS72, VRK1, WFS1, XCL1, ZIC1, ZNF331, ZWINT

Down-regulated or lower (240):
FZD6, GSN, DUSP3, FIS1, XPOT, CRAT, ARHGAP29, ARHGEF2, QPCT, SLC38A1, DHCR7, HERPUD1, AHNAK, HSPB1, PTPRE, DDIT4, PDP1, SRPX, PERP, SLC7A1, COL9A3, ANPEP, DSTN, BAG3, PDLIM2,
MAFB, FASN, CNIH3, SC5D, RAD23B, LEF1, MGAT4B, RRAS, NSDHL, GNAI1, GRB10, SLC7A11, DRAM1, EMP1, ME1, CCL18, RUBCNL, BRD2, TLR4, ALCAM, ACSL3, ABHD4, NTM, DHCR24, SCARB2,
WSB2, RASSF4, MAP7, TRPM4, PIEZO1, NRP1, HPCAL1, OSMR, TPP1, UGT8, CLGN, UPP1, MKNK2, HOXC6, NPC2, PDGFC, RDH11, CLDN3, NQO1, PROM1, LTBR, AKR1C3, INHBA, TPD52L1, VCAN,
CLIP4, RAB32, HMG20B, NBPF10, ZCCHC14, PEA15, DUSP6, PCK2, ASNS, SERPINA1, NT5E, LSS, ZKSCAN1, NPC1, KCTD12, RNH1, SLC3A1, IER3, SATB2, TNFAIP3, IL6ST, RGS10, ECI2, ACAT1, GNAQ,
ZMAT3, GADD45A, FOSL1, SHMT2, CDC42EP3, DDIT3, MSMO1, LRP10, MYO6, SHC1, EFNB2, POSTN, FGF13, TNFRSF10B, CYP1B1, SH3BP4, ABHD2, SOX9, SERPINE1, TSC22D3, GDF15, TXNIP, MBOAT7, RRAGC, ACSL1,
DNAJB2, TWF2, NCK2, SERINC5, G6PD, SEL1L3, HMGCS1, CTSB, TSC22D1, TRIB3, NOTCH2, MTHFD2, RASA4, PHYH, HS3ST2, LAMP1, LYN, TGFBI, SQSTM1, MYH9, MAP1LC3B, REG1A, RCBTB1, RPS27L, TMT1A,
NACC2, RELB, AMDHD2, SCAMP1, SLC31A2, MMP14, EPCAM, PHACTR2, LMO4, PSAT1, HMOX1, TPSB2, PRNP, GNA11, TNFAIP8, BIK, GFPT1, PDLIM4, RAMP1, HACD1, S100A10, WASHC3, NSMF, SPINT2, INSIG1,
PMAIP1, NEU1, BLVRB, SMURF2, CCN2, SLC9D1, ZBTB18, TGFA, APLP2, RGS4, TM4SF1, SDC3, TBC1D2, RPS6KA2, PLPP1, KCTD5, E2F2, CD9, CYP51A1, LGALS2, PHLDA2, FXR1, ITGA6, DSP, NUPR1,
MYLK, SPATS2L, PLAU, CEBPA, HEPH, ATF3, IER5, PXN, AXL, NFKB2, DKK1, GEM, TXNRD1, ANXA3, SCD, SDC4, SQLE, KLHL24, MYB, SLC3A2, CEBPG, TPSAB1, GAS6, IKZF1, DUSP5,
SYNJ2, CAPN2, PTX3, RNF167, TKT, SAT1, CDKN1A, CXCL8, CST3, SPOCK1, MICAL2, KRT18, LARP6, KIF5B, CHAC1
